# GSE171826 1 V 0 ROSIGLITAZONE HUMAN

Organism: Homo sapiens
Source: Enrichr library RummaGEO DrugPerturbations 2025
Set type: genes differentially expressed after treatment with a drug or compound
Resource: https://rummageo.com/

Up-regulated or higher (164):
A2M, ACKR1, ACKR4, ACVR2A, ADM2, ALDH1L2, AMY1C, APLN, APOD, APOE, ARHGAP6, ARL4D, ASPN, ATP1A2, AZGP1, BICDL2, BOC, C1QTNF5, C4B_2, CACNB4, CADM3, CALML6, CCDC183, CCN4, CCND2,
CCNL2, CDH15, CDKN1C, CFAP69, CFAP96, CHAC1, CHRM3, CILP, CILP2, COL11A1, COL21A1, COL8A1, COMP, CORO2B, COXFA4L2, CRLF1, CSTA, CYP4V2, DDIT4, DIRAS1, DMGDH, DYNC2I1, ECM2, EGLN1, EGR2,
ELANE, FAM131B, FCGRT, FCN1, FGF21, FGFR3, FIBIN, FLRT1, FLVCR2, FRZB, GABRG1, GARS1, GAS1, GDF15, GJC2, GLI1, GLIPR2, GLRA3, GOLGA8N, GOLGA8R, GP1BB, HAPLN1, HERPUD1, HNF1B, IGFBP2,
IL16, IL26, IL34, INHBB, INHBE, INSRR, IP6K3, JDP2, KCNG1, KCNH1, KCTD15, KRT5, LBP, LDLRAD2, LMF1, LRIG3, LRRC37A3, LSP1, LTC4S, MAN1C1, MAOA, MAPK7, MAPK8IP2, MARK3, MFAP4,
MFGE8, MID2, MMP28, MNMIP1, MUC1, MUC20, MXI1, NDNF, NOG, NPIPB2, PAPPA2, PCDH1, PCDHB6, PDCD4, PDE4C, PDGFA, PIKFYVE, PIWIL4, PLSCR4, PNRC1, PPFIA4, PPP2R2C, PROK1, PRR33, PSAT1,
PSMA7, PTGS1, PTX3, RAB20, RBP4, RIMS3, ROBO2, SAA2, SCRG1, SEPTIN4, SERPING1, SLCO2A1, SPAG4, ST8SIA1, STAC3, SYBU, TBC1D3L, TENM2, TFAP2E, TGIF2, TMEM100, TMEM119, TMT1A, TMT1B, TPST2,
TPTEP2-CSNK1E, TRIB3, TSC22D3, UNC5B, USP40, VCAM1, WARS1, XPNPEP2, YPEL1, ZBED3, ZBTB16, ZIC4, ZNF467, ZNF621

Down-regulated or lower (138):
MCM4, ANXA10, BUB1, BIRC5, PPP4R4, TYMS, HAS3, ISG15, MCOLN2, ARHGAP18, BEX2, LRRC2, AP1S2, TMPO, PURG, SLC25A15, DDIAS, GALNT3, PSG9, TRPM1, PSG8, CDCA3, SMIM35, PSG4, NEK2,
PLPP6, LRRN3, TMSB15B, GINS1, ATP8B1, SGO1, SLC7A14, TPX2, RBL1, MTFR2, NEUROD2, LRRC8C, FEN1, NEUROG2, PRR11, MYCT1, SH2D5, POLA1, SLC45A2, DIAPH3, SKA1, EXO1, ALDH1A3, FIGNL1, XRCC2,
NEGR1, SPHKAP, KIF11, IFIT1, EHF, IFI30, FAR2, CKAP5, STRIP2, DKK1, NCEH1, CDCA8, CCBE1, NCAPH, CSTB, DTL, ABCC9, HERC6, PSG3, RASGRP3, GMNC, FBXO43, NUP155, CDC6, HJURP,
NUP205, TRIM21, SLC4A4, MCM10, NT5E, FANCD2, HMSD, SRPK1, URGCP-MRPS24, IFIT2, PLS1, CDK2, SERPINB2, KCNJ8, RGS4, BMAL2, F2RL2, CD163L1, NR3C2, TTC33, ABCG2, LPXN, VRTN, RRM2, PLPP4,
RPS6KA6, CENPN, CDCA7L, CAMK4, CLSPN, CPNE7, E2F8, EPB41L4B, IFIT3, CDC45, CYTIP, ZDHHC2, PRIM2, UGDH, IL24, DARS2, MOK, GINS4, SP100, RALGPS2, OXCT1, GMPR, SIGLEC9, CUL4B, KIF20A,
IFI6, CD9, NCAPG2, IDO1, MACIR, BRCA1, C3orf52, OASL, CCT5, APOBEC3B, RAD18, RRAD, NDC1

Study: GSE171826
